Gene list: 9hr promethazine
Species: Rattus norvegicus
Database: Enrichr library TG GATES 2020
Set type: genes differentially expressed in rat or human cells and tissues after a compound
Resource: https://toxico.nibiohn.go.jp/english/

Genes (346):
Sall1, Mapk9, Gclm, Vps33a, Mcrip2, ZFP750, Gadd45g, Cars1, Nherf1, Tom1l2, Gck, Dedd, Ifgga2l1, Nkg7, Zfp189, Ablim1, Cimap1b, C1h19orf33, Cyrib, Cebpz, Mmp14, Gcnt4, Smagp, Gbp7, Fchsd2,
Akt1s1, Tnfaip3, Litaf, Lrp5, Satb2, Dnajc12, Fkbp5, Pde4dip, LOC102557354, Plcxd2, Nectin2, Zdhhc23, Zfand3, Cstpp1, Bdh1, Trim24, Lst1, Adgrl1, Retreg1, Pklr, Prelid2, Mcm4, Mx2, Rfc3, Eprs1,
Tgfb1, Prodh1, Cdc50b, Lbhd2, Sult1c2a, ALDR5, Akr1c14, Slc13a4, Mcpt1, Sh3gl1, Fmo5, Coq8a, Cabp1, Fam89a, Smad6, Eif4ebp3, Carhsp1, Cd276, Ca8, Phtf2, Fabp7, Pfkfb1, Slc22a8, Serpinb9, Igtp,
Spon2, Klf11, Hdgf, Klc4, Slco2a1, Xpo4, Lpin1, Nfkbiz, Fgf1, Ghitm, Ak4, Ugt2b34l1, Hyls1, Avpr1a, Ptprf, Clcn3, Rbfox2, Lmo7, Tmem64, Kmt5a, Rad51b, Hycc2, Smad1, Fstl1, Ptgr2,
Pptc7, Cirbp, Rexo4, Ptdss2, Tmem144, Vbp1, Smap2, Timm21, Mnd1, Anxa3, Gbp2, Hamp, Vwa8, Hpgds, Nedd4l, Esyt1, Edem1, Morc4, Tulp3, Bcl2l1, Id2, LOC102554026, Mfsd2a, Emg1, Bmf,
Tnfaip8l1, Abhd5, Prkaca, Vgll4, Prune2, Aig1, St3gal4, Timm8a1, Prr12, LOC100912622, Ipo11, Fgr, Asl, Mrps33, Supt20h, Nceh1, Ier3, Etfrf1, Slc44a1, Chn2, Pnn, Dhdds, Actn1, Ugp2, Oaz2,
Pmm1, RT1-Ba, Fbxo5, Myo5b, Cldn25, IGHM, Vav2, Skil, B4galt1, Mx1, Slc6a9, Asb5, Cyp1a1, Slc25a23, Ppcs, Nedd9, Hao2, Acacb, Cav2, Nat8f4, Ech1, Pnisr, Fyco1, Nrbp2, Ecscr,
Zfp385a, Sardh, Osbpl1a, Prlr, Rnd3, Mospd3, Rtn4ip1, Dhrs7, Lrpprc, Enpp2, Clic4, Cryl1, Klf2, Crip2, Cdt1, Gadd45b, Rab43, Gask1b, Bbox1, Tcea3, Slc17a2, Mcts2, Chmp4c, Slc22a5, Ptgis,
Cux2, Synpo, Scly, Igfbp1, Akr1c3l1, Mta1, Tpst1, Mitd1, Hyal3, Fads1, Cyp26b1, Ndst1, C11h21orf91, Zfp212, Efna5, Ppp4c, Gpd1l, TCPM1, Rhof, Crem, Cotl1, Rxrg, Arhgef10l, Serpina7, Foxa3,
Ms4a6a, Aif1, Bnip3, Bcat2, Gata4, Akr7a3, Ccl5, Tmem131, Map4k4, Pigu, Flad1, Phb2, Pla2g12a, Sbspon, Sult1b1, Tbc1d9, Iglc1, Ppp1r9b, Rtn4rl1, Kyat1, Tyro3, Enc1, Coro1a, Psmb9, LOC100911030,
Ubac1, Lsp1, Sec62, Pycard, Myo1b, Stbd1, Adh4, LOC100910973, C2h1orf162, Zfpm1, Paqr7, Tsc22d1, Mcm6, Tp53inp2, Polg2, Hnrnpa3, Cpt2, Nprl2, B3gnt2, Ly86, P2rx7, Echdc1, Acot4, Got1, Faxdc2,
Fzd4, Stac3, Ifitm3, Cadm1, Ccnd1, P2ry2, Ca1, Fcgr3a, Tstd3, Usf2, PRSS43, Socs2, Cyp1a2, L3hypdh, Slc4a4, Spring1, Arid1a, Aco2, Fabp12, Pnpla3, Mat2a, Jchain, Dennd1b, Ppm1k, Fmo2,
Alas1, Prcp, Cd38, Slc41a3, Eif4e3, Mrps35, Klf10, LOC102555400, Fads2, Pdlim1, Acot3, Uri1, Tent4a, Rcc2, Prxl2c, GM14744, Edc3, Ptn, Mdfic, Homer2, Tbl1xr1, Thoc5, Pla2g4a, Foxn3, Pnpla8,
Tbx3, Por, Rarres1, Agpat2, Dhx36, Helz2, Dusp7, Ca3, Bcl3, Igfbp3, Tfrc, Elapor1, Eml1, Slc17a3, Rcan1, Fbxl17l1, Itpr1, Taf1, Prss32, Cyp3a9, Mdh1
